# allantoin-5471

Organism: Homo sapiens
Source: Harmonizome dataset CMAP Signatures of Differentially Expressed Genes for Small Molecules
Set type: small molecule perturbation
Association: gene-small molecule associations by differential expression of gene following small molecule perturbation
Measurement: gene expression by microarray

Increased expression (98):
ZNF324, LMF2, IFIT5, MON2, CNTN1, SLC28A3, SLC2A5, MXRA8, GPR39, SRC, CDY1, NCAPH2, MFGE8, MYOF, OSMR, A2M, WNT6, CDH11, INTS15, RAB11B, PEX16, LIMCH1, PRLR, MAP2K7, CTDSPL,
RAD51, FOXF1, CLTA, TAS2R9, CRTC1, LUZP1, AGT, PRF1, KCNN2, SPHK2, JPH3, IFNA14, CCDC93, SYN2, IKBKB, ETNK2, CD58, JAKMIP2, HAO2, ALOXE3, AAGAB, ITK, TUT1, BMP1, CYP3A5,
GOLGA8A, PPP2R3A, MED20, SCRN3, KRT17, TCEAL9, ABL2, OAS2, TCF25, ACP3, LRRC15, ART1, ANKLE2, ZNF280A, GNAQ, VAV2, GRM6, PCDHGA10, CNTNAP2, C11orf16, NPY6RP, MACROH2A1, MVK, SPAM1, GSAP,
ZNF821, HLA-G, DNAJC4, SALL1, JAG1, SENP5, PTGS1, RNF125, PEX11A, PDZD2, STMN4, KCNJ1, TRPC1, HP1BP3, SIX3, HR, BCL2L1, ADCY6, RRP12, UCN, BTBD7, CD47, CCDC121

Decreased expression (99):
TM6SF1, GADD45G, B3GNT4, ZNF639, ADGRG2, ZNF354A, TTBK2, RGS19, IRF1, MCOLN3, RNF25, ENO2, MRM1, PYCR3, TNRC6B, ZNF250, IRF6, TUBA3C, RIGI, QPCT, FBRS, CYP20A1, C1orf35, SIK1, IRAK4,
IFT22, MRNIP, SPINK4, ATAD3A, IRF9, TCTA, TUBG2, SH2D4A, SULT1E1, LOC730101, C10orf88, LZTS3, SLC25A23, KLF7, DFFB, MAP3K6, KLHL26, DHRS3, SLC22A4, EVL, TBX19, NHEJ1, ALKBH4, PARP12, DNAJC3,
F3, SHPK, CPPED1, RAPGEFL1, CIRSR, TMEM183A, BBS1, CLCN2, STAG3, PC, TRAIP, BBC3, TAP1, TOLLIP, SPHK1, PIGL, IFI6, INF2, WDR4, RNF122, SCAMP4, ASPHD1, IL15RA, CDK9, ALDOC,
MYO1F, RNH1, HOXC10, POMZP3, DYNC2I1, PAQR6, PEX12, OXTR, IL17RA, MTERF4, NIPAL2, ASAP1, F2R, FKBP14, LRP5, ZNF34, CWC25, IL2, FBXO31, AHDC1, ARSB, BCOR, ZNF430, TRAF2
